Organism: Homo sapiens
Source: Harmonizome dataset CM4AI KOLF21J CRISPRi Gene Perturbation Atlas
Set type: gene perturbation
Association: gene-gene perturbation associations by differential expression of gene A following perturbation of gene B
Measurement: gene expression by RNA-seq

Increased expression (226):
ITGBL1, CNTN6, VTCN1, ABHD16B, TMEM176B, NXPH4, PGAM4, EPPIN, PCDHB4, TBX15, ZNF467, DPEP2, LOC390937, CABP4, RSPH6A, P2RY6, COL19A1, SBK3, TPBGL, TMPRSS11F, TMPRSS11A, CFAP74, SLC6A3, ZNF503, SLC46A2,
PDZD9, ASB17, NEUROG3, ANKK1, SLC37A2, ATOH1, LGALS2, HMX3, AIPL1, TPPP, PRR29, TMEM132C, OCSTAMP, CMKLR1, OR2AG1, LRRC53, KCNJ5, SIGLEC9, ADAD2, SLC23A3, OTUD6A, BIRC7, ZNF556, COX16, CLCF1,
TBC1D3I, LELP1, APOBEC3A, IFIT1B, SMPX, ADRB3, MIOX, ZNF444, UGT2B4, DYNLRB2, HTR3C, SPRR2E, OR2T8, PPIAP39, IRF2-DT, NPIPA6, ARMH2, STPG3, TEX13C, CFAP97D1, TBXT, DNAAF1, STMN4, OSTN, NDP,
PRG3, SCRT1, GOLGA7B, ULBP3, CATSPERT, OLAH, MEDAG, ZNF280A, PTPRC, IL12RB1, COX7A2, IL4, IL5, MOV10L1, FOXD4L5, OOSP1, C9, ATP2B3, CCR8, EXOC3L4, MYOC, PRRT1, SLC45A2, LIPJ, C2CD4A,
OR56A1, SLC13A2, GAGE10, KLK7, KLK3, ASTL, GFI1B, LRRC46, HK3, UTS2B, PTPN20, RBM24, WDHD1, KRT17, ANKRD55, PRDM9, KIAA1210, CGB7, CYP4F22, BAHCC1, TAT, IL40, WFDC6, CYP26B1, SCML4,
HRCT1, THBD, CXCR6, MPV17L, BTNL8, EHF, EFCAB3, DMRT1, OTOP3, CTSS, GREM1, MSANTD1, IL26, PF4V1, NKPD1, CEACAM20, GBX1, OR14A2, EVI2A, GOLGA8R, ITGAM, PITX1, CD3G, WFDC11, SPDEF,
UMODL1, IGIP, CHRM4, LST1, CAPSL, CARNS1, LGALS12, VCAM1, MOS, CD80, GALNT15, ROS1, SLC6A20, ANKRD2, FNDC5, POU2AF3, KTN1, IDO2, CRABP1, POLR3G, RBM17, CACUL1, ZFP64, CACNG6, ECRG4,
PRKAR1A, KIZ, UBXN10, FNDC8, SPATS1, TAFA2, NRN1L, KLK14, ZNF436, TTC22, ISL1, EMSY, FOXP3, MYH7B, TOGARAM1, MAMSTR, RUFY1, ICA1, LDLR, SHC4, RAD23B, ARMCX6, DLK1, TTLL5, GLS2,
ABTB2, PSME3, GGH, GANC, POFUT2, SLC12A7, SCAMP1, ZNF513, PPP1R3D, RAPGEF5, COG3, STK17A, ETV6, TCAF1, ZNF519, ADCK5, GAS7, KPNA3, KPNA4, SHTN1, ZNF677, GAL3ST1, C15orf61, PTPRD, LSAMP,
ROR2

Decreased expression (114):
- RUNDC3A (RUN domain containing 3A)
- MORC2 (MORC family CW-type zinc finger 2)
- RAB7A (RAB7A, member RAS oncogene family)
- SMC2 (structural maintenance of chromosomes 2)
- NFXL1 (nuclear transcription factor, X-box binding like 1)
- KLHL34 (kelch like family member 34)
- PTPRR (protein tyrosine phosphatase receptor type R)
- JMJD8 (jumonji domain containing 8)
- KLRG1 (killer cell lectin like receptor G1)
- KCNAB1 (potassium voltage-gated channel subfamily A regulatory beta subunit 1)
- NGF (nerve growth factor)
- BCL11B (BCL11 transcription factor B)
- LXN (latexin)
- TTC27 (tetratricopeptide repeat domain 27)
- SAXO4 (stabilizer of axonemal microtubules 4)
- SLC35F2 (solute carrier family 35 member F2)
- ELAVL4 (ELAV like RNA binding protein 4)
- TTC39C (tetratricopeptide repeat domain 39C)
- KLLN (killin, p53 regulated DNA replication inhibitor)
- PCDHA6 (protocadherin alpha 6)
- TREML2 (triggering receptor expressed on myeloid cells like 2)
- ACSM1 (acyl-CoA synthetase medium chain family member 1)
- NLRP3 (NLR family pyrin domain containing 3)
- PRDM1 (PR/SET domain 1)
- RASL10A (RAS like family 10 member A)
- MED22 (mediator complex subunit 22)
- CISD1 (CDGSH iron sulfur domain 1)
- CD19 (CD19 molecule)
- ISLR2 (immunoglobulin superfamily containing leucine rich repeat 2)
- SLC30A2 (solute carrier family 30 member 2)
- PDZRN4 (PDZ domain containing ring finger 4)
- RTL5 (retrotransposon Gag like 5)
- CCDC9B (coiled-coil domain containing 9B)
- IGSF22 (immunoglobulin superfamily member 22)
- TRPV3 (transient receptor potential cation channel subfamily V member 3)
- TSPAN19 (tetraspanin 19)
- C11orf42 (chromosome 11 open reading frame 42)
- C6orf118 (chromosome 6 open reading frame 118)
- MEIS1 (Meis homeobox 1)
- IRGM (immunity related GTPase M)
- SLC9A2 (solute carrier family 9 member A2)
- FAM177B (family with sequence similarity 177 member B)
- POLR3F (RNA polymerase III subunit F)
- MEPE (matrix extracellular phosphoglycoprotein)
- SPMIP9 (sperm microtubule inner protein 9)
- TESPA1 (thymocyte expressed, positive selection associated 1)
- SERPIND1 (serpin family D member 1)
- AMIGO1 (adhesion molecule with Ig like domain 1)
- MUCL3 (mucin like 3)
- CATSPERD (catsper channel auxiliary subunit delta)
- DRD3 (dopamine receptor D3)
- RNF40 (ring finger protein 40)
- SF3A1 (splicing factor 3a subunit 1)
- SPMIP4 (sperm microtubule inner protein 4)
- STARD8 (StAR related lipid transfer domain containing 8)
- SERF1A (small EDRK-rich factor 1A)
- CPEB3 (cytoplasmic polyadenylation element binding protein 3)
- HMGN4 (high mobility group nucleosomal binding domain 4)
- TACC3 (transforming acidic coiled-coil containing protein 3)
- TRMT13 (tRNA methyltransferase 13)
- CYREN (cell cycle regulator of NHEJ)
- TMX4 (thioredoxin related transmembrane protein 4)
- POLR2J3 (RNA polymerase II subunit J3)
- DHCR24 (24-dehydrocholesterol reductase)
- SOCS4 (suppressor of cytokine signaling 4)
- LRRC59 (leucine rich repeat containing 59)
- ERGIC1 (endoplasmic reticulum-golgi intermediate compartment 1)
- SV2C (synaptic vesicle glycoprotein 2C)
- GPR39 (G protein-coupled receptor 39)
- C6orf136 (chromosome 6 open reading frame 136)
- OR1F1 (olfactory receptor family 1 subfamily F member 1)
- OR2A14 (olfactory receptor family 2 subfamily A member 14)
- KLHL15 (kelch like family member 15)
- FMO4 (flavin containing dimethylaniline monoxygenase 4)
- MTARC1 (mitochondrial amidoxime reducing component 1)
- RGPD6 (RANBP2 like and GRIP domain containing 6)
- SOCS3 (suppressor of cytokine signaling 3)
- USB1 (U6 snRNA biogenesis phosphodiesterase 1)
- THAP9 (THAP domain containing 9)
- CDC25A (cell division cycle 25A)
- NDUFS2 (NADH:ubiquinone oxidoreductase core subunit S2)
- UTP6 (UTP6 small subunit processome component)
- DUS4L (dihydrouridine synthase 4 like)
- PYGB (glycogen phosphorylase B)
- AXL (AXL receptor tyrosine kinase)
- NBPF12 (NBPF member 12)
- SFSWAP (splicing factor SWAP)
- SNX4 (sorting nexin 4)
- DUSP3 (dual specificity phosphatase 3)
- SOX7 (SRY-box transcription factor 7)
- FGD1 (FYVE, RhoGEF and PH domain containing 1)
- CPTP (ceramide-1-phosphate transfer protein)
- COL6A2 (collagen type VI alpha 2 chain)
- PAH (phenylalanine hydroxylase)
- OCM (oncomodulin)
- AMACR (alpha-methylacyl-CoA racemase)
- CAPN11 (calpain 11)
- RNF115 (ring finger protein 115)
- TMPRSS11E (transmembrane serine protease 11E)
- TECPR1 (tectonin beta-propeller repeat containing 1)
- TSFM (Ts translation elongation factor, mitochondrial)
- LHX8 (LIM homeobox 8)
- AGRN (agrin)
- TNPO3 (transportin 3)
- GARIN1B (golgi associated RAB2 interactor 1B)
- ARMH1 (armadillo like helical domain containing 1)
- ACO2 (aconitase 2)
- INO80 (INO80 complex ATPase subunit)
- UFL1 (UFM1 specific ligase 1)
- HPCA (hippocalcin)
- RHOBTB3 (Rho related BTB domain containing 3)
- C6orf132 (chromosome 6 open reading frame 132)
- ZBTB14 (zinc finger and BTB domain containing 14)
- SEPTIN11 (septin 11)

Gene set: NEK9
NIMA-related kinase 9.  (NCBI Entrez Gene Database, 91754)
